# CRCGN017_MCF10A.TP53.M_24H:C24

Organism: Homo sapiens
Source: Harmonizome dataset Carcinogenome Chemical Perturbation Carcinogenicity Signatures
Set type: small molecule perturbation
Association: gene-small molecule perturbation associations by differential expression of gene following small molecule perturbation
Measurement: gene expression by L1000 assay

vorinostat 1.11 um perturbation at 24 h in MCF10A.TP53.M (Carcinogenome)

Increased expression (700):
AGR2 ALDOC POLD4 CNRIP1 S100A4 BNIP3L TMEM50A STXBP1 VAT1 PRCP SERPINE1 CEMIP2 RBKS PRAF2 HIF1A PLCB3 INPP4B WFS1 NIT1 PTPN1 NUCB2 GAA ST3GAL5 NME7 PRSS23
SKIC2 UBE2L6 FYN P4HA2 DENND2D DECR1 NIPSNAP1 CCP110 CHIC2 PSME1 DNAJB2 MAPK3 WBP1L FOXO4 GRB10 ABHD6 OXSR1 DSTN GLRX PLA2G15 OCEL1 PPP1R13B GNAI2 ANO10 ATP1B1
JARID2 DYRK3 DHRS7 SFXN3 PRSS3 SARAF IL1B MAN2B1 FHL2 GABARAPL2 DUSP14 SYNGR3 CSF3 CLDND1 LMTK1 PEG10 TBPL1 TGFBR2 LTA4H IFT52 EPN2 WDTC1 TMEM184B SSBP2 DNAJB1
SLC2A6 CDPF1 MUC13 TSPAN13 CCL20 SMIM29 GRN PROS1 GNA12 TRAK2 TMEM59 FUT8 TIPARP PRSS2 LGMN ARHGEF3 SEMA3B CALCOCO1 HSD17B10 ATP6AP2 STUB1 ABCD3 BLVRA LEPROTL1 PKIG
PRDX1 MOSPD3 AAMDC RBP4 DCBLD2 LANCL1 ITGAV RNF103 COL21A1 DMBT1 WDR44 VPS35 ALDH3A2 MMD OTUB2 STX7 MFGE8 IFT81 ATP7B FIG4 GNAI1 NPY5R SH3BGRL3 MARCKSL1 ARFIP2
SLC9A1 ULBP2 F3 TPPP3 GSTA4 CLTC PHF21A PRKCZ WHRN FAT1 ATOSB APBB1 CHRNA9 SERTAD3 GRK5 TUBB4A PBXIP1 CALCOCO2 NBPF19 ATP1B3 ALDH1A1 SGCE RTN3 ID2 ORMDL2
NDRG3 GDPD5 MGST3 MTMR11 APH1B FNDC4 VIPAS39 KIF3C SPANXA1 MOSPD2 MBD5 DDX24 ETNK2 FFAR1 TM4SF20 STN1 DOK7 DUSP4 SHARPIN RRAS CALU MLPH CREG1 CLBA1 LCMT1
CADM1 CLDN18 TCIM MAGED2 RAP2A RNF167 CAMLG FGFR4 CHMP1B CRLF1 EEIG1 REPS2 MMP24OS COX7A2L LILRA3 DHRS2 CD3D PCYOX1L DNAJA2 SMPDL3A TBC1D16 DHRS1 EPB41L2 MINDY1 HSF2BP
EGR3 CDIPT GPR137B IDS TM7SF2 SNX24 IFI6 CDR2L ROM1 SPATA2L CGRRF1 GRM3 BCORL1 GDE1 MRNIP TMEM134 CRYZ TUBA4B CYB5R3 KIFAP3 AP1B1 FGD1 PIGT PDK4 TESK1
TCFL5 PDCD4 BTK FAXDC2 TBX2 CIDEC MAP4 POLG2 SHOC2 HCN2 BCAS4 CAP1 ELOVL5 ARL3 CNPY4 PPP4C NHERF1 CGGBP1 STUM ELOB IFT88 F2RL1 NPC2 GABARAP RABAC1
FAH DYNLT3 NPY1R DRAP1 GOLGA7 ATP2B1 NFIL3 MYH9 MBNL2 PPP1CC SULT1A2 CAMK2N1 MAGED1 RBBP9 RAB5B SYT17 PCMT1 PLEKHB1 PLPPR2 CDKN1C BEST1 CXCL2 CHORDC1 BOLA2B INTS3
RNF11 ABLIM3 TXNRD1 PSENEN HOMER2 FAM114A2 MAG TMEM165 ELL3 DLGAP4 PLK3 RAB4B IER3 B4GAT1 SLC19A3 BBIP1 SLC25A44 BABAM2 GPC3 PITPNM1 ASAH1 CASZ1 PELO STAT1 TP53TG5
ELL2 UBTD1 CD55 ALS2CL DOK4 SH3GL3 PPP2R5B FAM131A CTSA YWHAZ BACE2 XPNPEP1 RHOB ANKZF1 COG2 ARPC5 CCNG2 ECI2 ASAP3 ASIC4 KCTD5 SLC19A2 MACF1 HS1BP3 SPANXB1
KCTD17 COPS8 LIG4 SHTN1 DOCK1 EFNA3 MAMLD1 SERINC3 BBOF1 TSPAN31 HEBP1 PM20D1 ADGRE1 KRT3 TNFSF9 HIGD1A SDF2 ZNF281 KDM6B ABCG1 AGTPBP1 TSPYL1 GDI1 CSTPP1 RTL8C
MLLT11 METRN HSPB8 AKR1C3 GCC2 FOSB MUL1 IGF2R EIF3L LGALS3BP CLCN3 MINPP1 BBS1 VPS28 FGL1 ENAH TBX3 LTBP1 ANXA5 NENF GSTA3 BEX3 HS2ST1 CALCA KLF10
PNRC1 DNAJC1 NDRG1 DNM3 EFHC1 MNAT1 CYP4F12 RALGAPB TTC13 DNAAF11 ZMAT5 UBE2NL WDR47 IGBP1 ST13 BMAL1 TIMP2 HIVEP3 YIPF5 PRRG1 DGKA GIPC1 GM2A CORO2B PIK3R3
CYP2W1 ARHGAP29 KCNIP2 DUSP6 P3H1 UBE2E3 EPHB2 DNAJC12 CARHSP1 RCOR1 RAB3IL1 SORBS1 TEX2 DCTN3 GNG12 ACSF2 CRADD PGC RAB31 MYBPC3 REEP2 TFF2 NEDD9 PTP4A3 WIPI1
HSBP1 IGF2BP2 RPS6KC1 PINK1 PDLIM1 DUSP10 SERPINB6 PIK3C2B MARCHF3 CEPT1 BTG1 GCNT3 FAM114A1 PRDX5 CRIP2 RB1CC1 SERPINB7 FAM117A KYAT1 MYOD1 MARK4 NR4A1 KCTD20 BCL10 IGF1R
MAP1LC3C ATP12A LPCAT3 STX1A SYT12 ATG2A LILRA1 GCNT1 SLC67A1 OSBPL9 MXD4 MRPL33 STX12 PTBP2 BIRC7 TRIB1 WASHC3 UBE2W EIF3H WSB1 LDLRAD4 PDE6D MAPK7 UBL3 COBL
NUTF2 DCTN1 APOA4 SH2D1A ACBD4 MAPKAPK2 PKD2L1 SPINK4 DYNC1I2 DDR1 TFPI PIEZO2 MAFK PSMA5 PLEC PMM1 RAB8B ARHGEF6 CDK19 SORT1 TNFSF8 PSEN2 ASB13 LDHC ASCL1
SIRT2 EZR CEND1 AKAP10 NECAB3 MCOLN1 CDK18 CD3E SATB1 TESK2 GNS TNFRSF21 AP3S1 CHRNB2 CEP131 MANBA PRPF18 LOC102724428 ATP7A CDK5R2 DIABLO GRINA RHOC ARID5B AFTPH
THBS1 EFNB2 SEMA4F SLC24A3 EDIL3 CD70 SLC26A2 GSTA1 SDK2 DYNLL1 SLC5A1 FNBP1L SNAP23 EREG GPBP1L1 ABCC2 SERPINE2 TRPC1 SPEF1 APPL2 POF1B TMPRSS15 ZNF536 SH3GLB2 GMCL1
ELOVL4 FAM222B HP1BP3 RAP1A PDE6G SMPD3 DGAT1 CYFIP2 UBL5 TPPP TWF2 SLC9D1 PHYH B9D1 NBPF10 PCNP SNX6 KIAA0040 AGBL5 TRIM2 PIK3C3 HADHA DPYSL2 OSTM1 SLC50A1
SIPA1 CETN2 CORO1C TPM1 KDM5B VAPA EHD1 FOSL2 CASP7 MBOAT7 SVEP1 PLAAT3 SPSB1 TBCA CAPZB BTNL8 SPAG16 UNC5B ATP5PD FAM107A TRIM62 CTSC PALLD GALT GNB5
SPRING1 IL6ST KIF3A PTPRM IQCC RASAL1 NDRG4 TUBG2 FAIM2 MEAF6 MYH10 TMED7 NPTN ARHGAP17 HCFC1R1 EVI5 ADAM28 RAMP1 GALNT10 WWC3 UBE2H ALDH3B1 TPGS2 SLC25A20 ING4
LMBRD1 HADHB MPC2 SNAI2 ACO1 UFM1 MIDEAS CDA ABLIM1 SNTA1 MAP1LC3B ATRN YWHAQ SHC1 FKBP1C IFT57 BMPR1B COL2A1 XYLT1 NR4A3 TNFRSF1A MAPKAPK3 EHD2 SERPINI1 RAB3A
PRAMEF12 PBX1 SOX15 CPTP SYBU CHCHD7 CLMN NISCH ALPG KIF5C OSR2 CCDC6 VAMP4 ATXN3 ATOX1 SERF2 MRTFA KRT8 CHRNG RUSC2 CFAP69 SLC6A11 CBR1 BDKRB2 COPB2
HAL ADGRE5 APOBEC1 HDAC5 E2F5 SPTSSA KLC1 CTSV SCAMP2 AGER NOCT CEMP1 GNG11 NPDC1 JMJD1C CHMP5 TRIM23 NFS1 MAX NOX5 TSG101 SETD3 EXTL2 PID1 LZTFL1

Decreased expression (813):
ADI1, ATF5, SLC5A6, KRT14, FOXM1, CCNB2, MSRA, NCAPH, PCBD1, SPAG7, KIF20A, CDC45, PLP2, UBE2C, KIF14, SUV39H1, KEAP1, DERA, CLN6, AURKB, HMG20B, PLK1, DNMT1, PARP2, S100A8,
PRC1, KIF4A, KIF15, NUP85, POLE, MCM5, TOP2A, SHCBP1, CDT1, FANCI, KIF23, KIF11, FXN, SPC25, ACOT2, TTK, AVEN, GINS3, BRCA1, RAD51AP1, CDCA8, TROAP, HERC6, TK1, BIRC5,
EXO1, ERCC6L, TUBB6, MCM7, SKA1, SPAG5, CHEK1, NCAPG2, DCK, NDC80, CD320, POLE2, CEP55, HJURP, KIF18A, ASPM, TIMELESS, ARHGAP11A, HMMR, CDC6, PCNT, NUSAP1, BID, POMK, TMEM39B,
CENPN, DDX11, KIF18B, CHAF1A, SLC35F2, CCNB1, DEPDC1, NEIL3, CCNA2, PLOD3, C1QBP, MYBL2, DONSON, THOP1, C2CD5, NAT10, LMNB1, TLK2, PARPBP, CASP3, PMF1-BGLAP, ACOD1, PSMD5, GTPBP6, TEAD4,
FZD7, ASF1B, WDR18, VBP1, KANSL2, CTSO, PCNA, MRPL9, DNA2, CENPA, POLD1, OIP5, CNDP2, FAM149A, USP1, NCLN, BCL7B, FAN1, F8A2, CDC25A, YJU2, AUNIP, WDHD1, POLA2, DNM1L,
MCM9, FEN1, LBR, ZWINT, DBF4, MCM10, DKC1, CKS1B, SPOUT1, GINS2, TIPIN, DCTD, NUDT15, IMP4, DHX30, YEATS4, TTC31, E2F8, MRPS2, DNAJC9, GALP, MKI67, RAD51, STIL, SLC25A28,
TP53, MCPH1, PFAS, NUP54, RXYLT1, RRM2, CCNF, CYREN, NSD2, RCC1L, CDK1, RPIA, DLGAP5, IRAK1, SORBS3, HMGB1, TACC3, SYNE2, CLDN8, CENPI, LOXL1, ELANE, THUMPD2, TIMM44, DSN1,
MYO19, KNTC1, DTYMK, DEAF1, SMYD5, HMGB2, CHAF1B, AURKA, PLK4, PBK, ARAF, CAPN15, RPP25, INTS14, DDX23, HAUS7, SARS2, RFC2, SNUPN, DDB2, RFC5, SDC1, IPO4, MORC3, MCM6,
MRPL15, MAD2L1, TUBGCP4, BORA, ECH1, NEK2, PSRC1, SF3A3, TRIP13, GINS1, SAE1, FANCC, RAD54B, ECT2, STAP2, RABGGTA, PIMREG, PRRG4, NOP14, BLM, PTPN9, CIAPIN1, RFWD3, TNIP2, ZBED1,
MCM3, TCERG1, TBC1D1, DTL, PAF1, PTPN3, ATAD5, RACGAP1, RFC3, NLE1, OSGEP, TOR3A, SFMBT1, FBXO5, PABPC4, YKT6, FIRRM, SLC2A4RG, POLE3, PRDM13, PHF2, MAK16, RAD54L, TRAP1, SMC4,
SRSF4, GTSE1, PILRB, MRPL19, ISOC1, GTF3C5, DNAJC2, CDK4, DSCC1, NFKB1, SNRPA, CENPE, FKBP4, EXOSC8, KRT5, ZNF282, BUB1, NCAPG, PSMD7, POLK, DDX54, VAC14, EXOSC5, PAXIP1, REPIN1,
STRN4, CDC20, POLD3, ITGB1BP2, MCM4, ELAC2, AFM, COQ9, HMGN2, HNRNPAB, ASCC3, PARVB, NCAPD2, TAF5, MED22, TMPO, RYR1, SOCS2, FASN, HIRIP3, HOXB7, PTBP1, GABRP, MELK, RABEPK,
MCRS1, NUBP2, PSMC3IP, ILF2, MLST8, RCC1, REXO4, ERAP2, PRPF8, USP21, NOL11, NGRN, DHX8, CACTIN, EVI2B, ANAPC10, UBAC1, MRPL4, SLC20A2, BHMT, PEX26, NFKBIB, CDC25C, POMZP3, POLR1G,
CTCF, SMPD4, UPF3B, RAB33B, LTF, ZNF551, CENPU, CASQ1, PMCH, GMNN, MRM1, CRTC3, ZC3H4, TGFB3, KAT5, NSMAF, RPL3L, PSMB10, ASPSCR1, WWC2, PPIE, MIS18A, DUT, KRT13, SETMAR,
NCAPD3, RBM34, MRPL46, LRIG1, RPN1, NEMP1, QTRT1, TRMT5, SMG9, LSM6, ARFGAP2, CDCA3, CDC7, MTHFD1, SREK1, DHFR, TARBP2, TFCP2, DEK, THOC6, TCOF1, CENPQ, LOC102724560, GMPPB, ZNF813,
HAUS4, HELLS, TPK1, TUBGCP5, TOE1, TSTD2, PRSS16, SCAMP4, SNRPA1, CLPP, NUP210, COPS3, USP18, HOXA7, ELF4, ZNF22, TRAIP, NAGPA, AK8, PUM3, STAG2, NEK3, SRMS, KIFC1, NDUFB2,
FKBP11, METTL1, CUTC, CDK10, ACIN1, ZNF232, CDK5R1, SLC12A1, GPHN, USP39, GRWD1, SLC39A1, DAZAP1, TOR1A, CENPF, POM121C, NMI, TACO1, PARP16, UMPS, NOL8, LAMP5, RBM10, PPRC1, MSH2,
OPA3, UNG, TNPO3, CTSK, LSM12, RRM1, EIF4H, AZU1, THEM6, GEMIN4, PIEZO1, EXPH5, IL12RB2, STMN1, RBM6, CDKN2AIP, DCSTAMP, SPRY2, NOTCH1, PRPF4, TLR3, MRTO4, DPP3, AEN, GOT2,
DCPS, TRDN, SNX10, PCLAF, LRIG3, RBM38, CKMT2, MEST, CCDC91, HYI, CENPM, CCT8, TUBGCP3, MRPL39, USP13, MRPL35, BARD1, MAN2C1, NANS, CUL5, GALNT12, IFIH1, KLHL3, GUSB, NUP62,
COQ6, TIMM13, NIP7, H2AX, HROB, PMS1, AMPD1, HRC, CHI3L1, ECI1, PRKX, ERAL1, ALDH8A1, PYGM, ZXDC, FANCG, BOLA1, MGA, CENPC, CTPS1, XPO4, TIMCC, TOMM40, NLRP4, NDC1,
RPRD2, PLBD1, SF3A2, MFSD12, NUDT1, MNDA, LRRC41, UTP25, SMAGP, ZNF451, LANCL2, FOXI1, CDK5RAP2, GNE, PSMB8, DHX38, TEX30, WDR6, HOXA10, CCDC59, TPX2, MCUR1, CEP15, FAM193A, RBL1,
SLC15A3, SYNM, CENPS-CORT, DHRS3, AKAP1, MRM2, APBA3, PUF60, HAUS6, APEX1, HSD17B6, SLC6A12, SLC1A5, GPX7, SLC27A3, TTF1, ALG9, UBR7, ATRIP, GOSR1, CYP26A1, PRKRA, AGK, LUC7L2, PDGFRL,
PUS1, ZNF12, SPRR3, HLF, FAIM, ERC1, PRPF3, LSM5, LPAR2, NOL3, H2AJ, CIRBP, ENO3, FOXE1, KATNBL1, PAK1IP1, SLC1A3, ANKRD44, HERC5, ENTPD5, MRM3, CD177, AKAP8, CYCS, CBX5,
MPZL2, ANP32B, EDAR, POLR3E, VDAC3, BEND5, FANCA, CASC3, FAM20B, ZNF107, RBM28, EIF2AK2, PREB, HAT1, HOXA10-HOXA9, UMOD, NUP42, TYMS, BRCA2, SERPINB13, PARP8, DPAGT1, SETD6, TXLNA, TLR1,
PPFIBP2, CUL1, GGT5, BAZ1B, GAR1, CTSS, TMED1, TEDC2, DDX39A, UTP14A, TMEM268, SMYD2, BMAL2, LOC124904942, ST20-MTHFS, VGLL1, EHHADH, GABBR2, ZNF180, RBM23, PPP3CC, DDRGK1, PPIH, CYP2E1, HOXD9,
LRRC15, MMADHC, CEP152, TRIP6, PSMG1, MIS18BP1, ZGPAT, RAN, NFX1, MPHOSPH9, ENOSF1, RIOX2, NOP16, BTBD2, UBXN8, BYSL, NUP155, ANKRD2, E2F1, SLC25A15, KRR1, MX1, INTS15, COL3A1, ZNF273,
CHODL, METTL2A, EIF5, APOL6, CCDC15, ARMCX5, DGCR8, PRMT7, YARS2, RBM14-RBM4, MANEA, STYK1, TRIM58, MAGIX, TBC1D10C, ENTPD6, TMEM176B, MRPS7, PPP1R12A, FAF1, HNRNPM, PSMD8, MTPAP, TMEM248, UFC1,
AP3M2, MON1B, EGF, EIF4EBP1, ZNF512B, ERCC3, APBA2, CEBPD, NAA35, RAD54L2, NAE1, MFAP5, ZNF140, COQ3, DACT1, MYH7, AGMAT, MTMR1, MAN2A2, GYG1, MED16, COBLL1, SINHCAF, CPAP, CYTIP,
TDP1, FBL, DDX52, NELFB, UBXN6, NRBP1, BCHE, NUP37, BNIP1, POLRMT, NCS1, POGK, COL5A2, MYH7B, PCCB, KCMF1, MTRR, RRP9, DSG3, P2RY1, DCAF15, TTI2, KDM5D, ZZZ3, ATAD2,
MICALL1, TNFRSF17, CYP20A1, RTP4, RELB, GMPS, QRICH1, TAF1A, INTS7, DYRK4, CCNJ, TOPBP1, RRP8, MRPL58, BPI, H2BC21, RAPGEFL1, TSSC4, TIMM50, KIF22, ZNF202, OTUD4, SPARCL1, ART3, ZBTB7C,
EFS, TMEM109, IARS1, TDO2, RSAD2, FLOT2, HSPA8, PRTN3, RBPMS, GABRR1, SLC4A1AP, PSMC6, SPDL1, EIF3J, TMEM176A, OAS2, ITGAE, LY6E, MAGI1, PPDPF, PHF14, POLR2D, RMI1, PTS, RBM19,
MOGAT1, NME4, LOC124900193, SCMH1, QTRT2, VSNL1, CEBPG, PEX13, MSH6, EMILIN1, MTR, MPDU1, MRPL11, EXOSC9, ANGEL2, MEPCE, PDCL3, MYOM2, EBNA1BP2, PUS7, SSH1, LAGE3, GATAD1, GOLGA1, POLA1,
BAX, TXNDC5, KAT2A, ARMC6, SOAT2, RCN1, PHIP, SRGN, KMT2B, KCNMB1, ZNF473, NANOG, IL1RN
